Set: CPC007 MCF7 24H-BRD-K16472144-10.0
Species: Homo sapiens
Database: Enrichr library LINCS L1000 Chem Pert
Set type: genes differentially expressed after treatment with a drug or compound
Resource: https://clue.io/

Up-regulated or higher (26):
- ZNF768 (zinc finger protein 768)
- COPZ1 (coat protein complex I subunit zeta 1)
- DLEC1 (DLEC1 cilia and flagella associated protein)
- CAPG (capping actin protein, gelsolin like)
- KIRREL1 (kirre like nephrin family adhesion molecule 1)
- SYNRG (synergin gamma)
- PPP1CA (protein phosphatase 1 catalytic subunit alpha)
- PIGF (phosphatidylinositol glycan anchor biosynthesis class F)
- IDUA (alpha-L-iduronidase)
- DMWD (DM1 locus, WD repeat containing)
- DTNA (dystrobrevin alpha)
- HAVCR1 (hepatitis A virus cellular receptor 1)
- CLCNKB (chloride voltage-gated channel Kb)
- ADH5 (alcohol dehydrogenase 5 (class III), chi polypeptide)
- ENSA (endosulfine alpha)
- PCMT1 (protein-L-isoaspartate (D-aspartate) O-methyltransferase)
- AHR (aryl hydrocarbon receptor)
- KCNK5 (potassium two pore domain channel subfamily K member 5)
- SHTN1 (shootin 1)
- CYP51A1 (cytochrome P450 family 51 subfamily A member 1)
- NOX1 (NADPH oxidase 1)
- APBA1 (amyloid beta precursor protein binding family A member 1)
- CEP68 (centrosomal protein 68)
- CLU (clusterin)
- NR3C1 (nuclear receptor subfamily 3 group C member 1)
- AKR1A1 (aldo-keto reductase family 1 member A1)

Down-regulated or lower (20):
CALD1, OXCT1, ZSCAN16, CD7, ANXA11, ZYX, ELK4, RAB27A, DSP, ASH1L, APOC4, BRCA2, ARRB2, GDI2, ASGR2, ZZEF1, APOD, TM9SF3, ZSCAN12, FLAD1
